Organism: Homo sapiens
Source: Enrichr library LINCS L1000 Chem Pert Consensus Sigs
Set type: genes differentially expressed after treatment with a drug or compound
Resource: https://maayanlab.cloud/sigcom-lincs/#/Download

Up-regulated or higher (249):
CD93, KLF9, MARCKS, TGFBR3, KDELR3, OSBPL1A, ITSN1, FMO2, FLRT3, DCHS1, GSTT1, C1QB, OSMR, SLC1A3, CPM, DPP4, HGD, SLC44A4, EPHX2, GADD45G, AOX1, TMSB15A, TNFRSF21, MSLN, JUP,
MGLL, RFTN1, CHODL, ABLIM1, ADRA2A, CHRDL1, SLC16A1, NEFH, GLG1, LRRN3, TSPAN8, MAGED1, FABP5, ADH1B, ACAA2, FKBP1B, SERPINE2, NUP62, PCYOX1, IL18, LIMS1, TGFB3, FBLN2, BCAM, AZGP1,
HSPG2, SLC16A2, FKBP10, SLC12A7, DBN1, ANPEP, CTTN, GLI2, CTSV, ITGB4, ITGA6, CYTL1, IFITM3, PHACTR2, TCN1, NOVA1, TXNDC9, CD96, PRKCH, FPGS, BRD2, LGALS3BP, TCF7L1, LOX, IKZF1,
IFITM2, SHB, GALNT6, TIMP4, CFB, IMPA2, RGL1, SLC4A4, KRAS, LHFPL6, GMDS, BHMT2, MT1F, ALDH1A2, FABP4, FZD7, TRAPPC6A, LGR4, PCNA, CX3CR1, SMTN, OGN, RARRES2, STAB1, THBS1,
MSN, ADIPOQ, HBB, NETO2, ECHDC3, RGCC, RHOBTB1, PIN1, GPRC5B, FHL1, PTPRN2, ITIH5, IL6ST, NID1, CPB1, PFAS, HDAC6, EGR1, SLC6A8, FBN1, CAV1, BNC2, TNXB, TIMP3, PTGIS,
EIF4G1, NFATC3, AKR1C2, SEC14L1, MAGT1, LCN2, BCAT1, PFKFB3, PLIN2, SORBS3, KLF7, IFRD2, CAV2, AOC3, DMD, ABCA1, CANT1, SLC39A14, FRZB, ALDH1A3, CPT1A, PCSK6, SOX11, FBLN5, PDGFC,
COL2A1, GYS1, POGLUT2, SFRP1, AGTR1, TIMP1, CNPPD1, GTPBP8, AOC1, COL4A1, BPIFA1, RELN, ADORA3, SORBS1, HS3ST3A1, CARD10, PRMT1, RBPMS, NFE2L1, PPP2R3A, PDZD2, SIGLEC1, TSPAN13, TES, GNG11,
MFNG, MEIS2, KIF5B, CEACAM5, MT1HL1, JAM2, KLF10, PAX6, RASGRP1, EML3, CAVIN1, F3, EIF5B, NAPA, PLVAP, KRT14, PLIN1, NPR3, LRRC17, S100P, C7, MFAP5, MTUS1, ARHGEF10, ABCA8,
PXDN, LYZ, TNS1, THBS4, MOXD1, AHNAK2, ADAP2, TGFBR2, VLDLR, PLPP3, PRKAR2B, IGF1R, COMP, RBP1, MT1E, ACO1, HLA-DPB1, LYVE1, TSPAN1, NINL, VWF, SMPDL3A, CLEC2B, YME1L1, EPB41L3,
SOCS6, MSMB, ANOS1, SOAT1, IGF1, PER3, GPER1, HSD11B2, NDRG2, SPARC, AKR1C1, ACSL1, ANG, ALDH1A1, G0S2, ADGRL2, XPO7, EFNB2, LPL, PLTP, EHD2, LAMA2, CAND2, PALMD

Down-regulated or lower (243):
AASDHPPT ABAT ACAP2 ACAT2 ACSL5 AGR2 AHCYL1 AIDA AKR1B10 AKT3 ALB ALOX5 ALOX5AP AMIGO2 ANK3 ANXA6 AP1M2 APOB APOBEC3B APOBEC3G AREG ARHGEF18 ARPC1A ARPC4 ATF3
ATP2B1 ATP6V1B2 AZIN1 B4GALT6 BAG3 BTG1 CAPNS1 CASP1 CCNB1 CD200 CD40 CD79A CDH1 CETN2 CH25H CHI3L1 CHST11 CLCA4 CLDN8 CLIC3 COIL COL4A5 COPS7A CRIP2 CRK
CSRP1 CTNNB1 CTSK CXCL11 CXCL13 DBI DDIT4 DEFA6 DHRS2 DICER1 DIO1 DLG5 DNAJC6 DSTN DUOX2 DUSP5 DUSP6 E2F2 ELAVL4 EMP2 ENOPH1 ESRP1 EVI2A FABP6 FCER2
FGB FMO5 FRY G6PD GATA3 GBP2 GDF15 GHR GJB1 GLIPR1 GNPTAB GPSM3 GSDMB GSK3B GSTM3 HHEX HOXB6 HOXB7 HOXC6 HPCAL1 HPGD HSPA4 HSPA8 IDS IKBKE
IL13RA2 IL7R INSIG1 INTS8 IRS2 ITGB1BP1 ITM2C JCHAIN KAT2B KCNJ16 KRT13 KRT18 KRT19 KRT7 KYNU L1CAM LAPTM4B LCP1 LDOC1 LGALS1 LITAF LMBRD1 LRRC1 LYST MAGEA3
MAGEA6 MAP3K5 MMP11 MMP12 MMP13 MMP7 MREG MSMO1 MTERF3 MTMR1 MXI1 MYLIP MYO1D NKX2-2 NNMT NOC3L NPTX2 NR0B1 NRCAM NRIP1 NSG1 NTRK2 OPN3 OSER1 OXR1
PAFAH1B1 PALLD PCGF2 PCP4 PDE4DIP PDGFRA PFDN5 PFN2 PHIP PIP4K2B PLAC8 PLAU PLXNC1 PNMA8A PNOC POLR1C POLR1D POLR2I POU2AF1 PRAME PRUNE2 PSAP PSMB3 PTEN PTGES3
PTPN22 PTPN3 PUF60 QPCT RAB11FIP1 RAB25 RAC2 RADX RAP1GAP2 RBM34 RHOT1 RIPK4 RNF128 RUBCNL S100A7 SATB2 SC5D SCG5 SCGB1D2 SCN3A SCPEP1 SELL SERPINA1 SLC1A1 SLC38A2
SLC39A8 SLC5A6 SLC7A7 SMYD3 SNAI2 SNAP25 SNX10 SNX7 SPINK1 SSBP2 ST3GAL5 STK24 STUB1 TAF7 TBP TDO2 TDRD7 TGDS TGFBI TGM2 THBS2 TMEM158 TNFRSF11B TNFRSF17 TOMM20
TPD52 TPM4 TRIM2 TSC22D1 TTC3 TTR UGT2B17 UPK1A USP15 UTP6 VGLL4 WEE1 WNT5A WSB2 YPEL5 ZBTB18 ZC3H13 ZNF24

Gene list: Lynestrenol
